BRD-K14109347_LY2603618_HCC515_24_h_3.33_um
Homo sapiens, Harmonizome dataset LINCS L1000 CMAP Signatures of Differentially Expressed Genes for Small Molecules

Set type: small molecule perturbation
Association: gene-small molecule associations by differential expression of gene following small molecule perturbation
Measurement: gene expression by L1000 assay

Increased expression (64):
- CCNL1 (cyclin L1)
- PPP2R3C (protein phosphatase 2 regulatory subunit B''gamma)
- STAT3 (signal transducer and activator of transcription 3)
- CHI3L1 (chitinase 3 like 1)
- H4C11 (H4 clustered histone 11)
- ARMCX2 (armadillo repeat containing X-linked 2)
- NEK2 (NIMA related kinase 2)
- PNP (purine nucleoside phosphorylase)
- CXCR4 (C-X-C motif chemokine receptor 4)
- HOXD1 (homeobox D1)
- NEU1 (neuraminidase 1)
- CKS2 (CDC28 protein kinase regulatory subunit 2)
- CGRRF1 (cell growth regulator with ring finger domain 1)
- EIF5 (eukaryotic translation initiation factor 5)
- H2AC25 (H2A clustered histone 25)
- NPY (neuropeptide Y)
- PPP1R15A (protein phosphatase 1 regulatory subunit 15A)
- RAD9A (RAD9 checkpoint clamp component A)
- DDIT3 (DNA damage inducible transcript 3)
- CXCL12 (C-X-C motif chemokine ligand 12)
- TUBB2A (tubulin beta 2A class IIa)
- RHOB (ras homolog family member B)
- RGS2 (regulator of G protein signaling 2)
- PMAIP1 (phorbol-12-myristate-13-acetate-induced protein 1)
- SRSF7 (serine and arginine rich splicing factor 7)
- CITED2 (Cbp/p300 interacting transactivator with ED-rich tail 2)
- CCN1 (cellular communication network factor 1)
- CDC20 (cell division cycle 20)
- TESC (tescalcin)
- EGR1 (early growth response 1)
- DLK1 (delta like non-canonical Notch ligand 1)
- CYB5R1 (cytochrome b5 reductase 1)
- EZH2 (enhancer of zeste 2 polycomb repressive complex 2 subunit)
- FOSB (FosB proto-oncogene, AP-1 transcription factor subunit)
- IER5 (immediate early response 5)
- ZFAND6 (zinc finger AN1-type containing 6)
- RAMP1 (receptor activity modifying protein 1)
- EGR2 (early growth response 2)
- STK17A (serine/threonine kinase 17a)
- CLGN (calmegin)
- SQSTM1 (sequestosome 1)
- FOS (Fos proto-oncogene, AP-1 transcription factor subunit)
- ARL4A (ARF like GTPase 4A)
- FOSL1 (FOS like 1, AP-1 transcription factor subunit)
- MICB (MHC class I polypeptide-related sequence B)
- RELB (RELB proto-oncogene, NF-kB subunit)
- PHLDA2 (pleckstrin homology like domain family A member 2)
- ATF3 (activating transcription factor 3)
- 1060P11.3
- ALOX15B (arachidonate 15-lipoxygenase type B)
- ARHGAP29 (Rho GTPase activating protein 29)
- TSC22D3 (TSC22 domain family member 3)
- MLF1 (myeloid leukemia factor 1)
- CEBPA (CCAAT enhancer binding protein alpha)
- CDKN1C (cyclin dependent kinase inhibitor 1C)
- CEP15 (centrosomal protein 15)
- SUV39H1 (SUV39H1 histone lysine methyltransferase)
- COCH (cochlin)
- DRC9 (dynein regulatory complex subunit 9)
- KHDC4 (KH domain containing 4, pre-mRNA splicing factor)
- GDF15 (growth differentiation factor 15)
- GADD45A (growth arrest and DNA damage inducible alpha)
- MYBPC1 (myosin binding protein C1)
- CDKN1A (cyclin dependent kinase inhibitor 1A)

Decreased expression (61):
- DDX17 (DEAD-box helicase 17)
- COBLL1 (cordon-bleu WH2 repeat protein like 1)
- NRCAM (neuronal cell adhesion molecule)
- LOX (lysyl oxidase)
- SPARC (secreted protein acidic and cysteine rich)
- PFKP (phosphofructokinase, platelet)
- MAGEA3 (MAGE family member A3)
- ARL6IP5 (ARF like GTPase 6 interacting protein 5)
- WAC (WW domain containing adaptor with coiled-coil)
- HSPD1 (heat shock protein family D (Hsp60) member 1)
- NEBL (nebulette)
- RGS5 (regulator of G protein signaling 5)
- MYH10 (myosin heavy chain 10)
- TRIM2 (tripartite motif containing 2)
- VDAC1 (voltage dependent anion channel 1)
- CERS6 (ceramide synthase 6)
- PDIA3 (protein disulfide isomerase family A member 3)
- B4GALT5 (beta-1,4-galactosyltransferase 5)
- EDNRB (endothelin receptor type B)
- TMEM47 (transmembrane protein 47)
- CCND2 (cyclin D2)
- ACTR2 (actin related protein 2)
- PRAME (PRAME nuclear receptor transcriptional regulator)
- DAB2 (DAB adaptor protein 2)
- RBL2 (RB transcriptional corepressor like 2)
- PRKACB (protein kinase cAMP-activated catalytic subunit beta)
- IRF8 (interferon regulatory factor 8)
- CD200 (CD200 molecule)
- ADAM10 (ADAM metallopeptidase domain 10)
- ARPC1B (actin related protein 2/3 complex subunit 1B)
- PSD3 (pleckstrin and Sec7 domain containing 3)
- GALNT12 (polypeptide N-acetylgalactosaminyltransferase 12)
- CRIM1 (cysteine rich transmembrane BMP regulator 1)
- SVIL (supervillin)
- MTUS1 (microtubule associated scaffold protein 1)
- PLBD1 (phospholipase B domain containing 1)
- PKP4 (plakophilin 4)
- TCN1 (transcobalamin 1)
- TGFBR3 (transforming growth factor beta receptor 3)
- KIF5B (kinesin family member 5B)
- ATP9A (ATPase phospholipid transporting 9A)
- MACF1 (microtubule actin crosslinking factor 1)
- ATP5F1C (ATP synthase F1 subunit gamma)
- MEIS1 (Meis homeobox 1)
- TKT (transketolase)
- ZMYND11 (zinc finger MYND-type containing 11)
- TRAK2 (trafficking kinesin protein 2)
- PLOD2 (procollagen-lysine,2-oxoglutarate 5-dioxygenase 2)
- PGAM1 (phosphoglycerate mutase 1)
- LRP4 (LDL receptor related protein 4)
- SLC39A14 (solute carrier family 39 member 14)
- PRKCA (protein kinase C alpha)
- HADHA (hydroxyacyl-CoA dehydrogenase trifunctional multienzyme complex subunit alpha)
- ALOX5AP (arachidonate 5-lipoxygenase activating protein)
- MMP12 (matrix metallopeptidase 12)
- SORBS2 (sorbin and SH3 domain containing 2)
- SCARB2 (scavenger receptor class B member 2)
- ITGA6 (integrin subunit alpha 6)
- IQGAP1 (IQ motif containing GTPase activating protein 1)
- PIK3R1 (phosphoinositide-3-kinase regulatory subunit 1)
- DTX4 (deltex E3 ubiquitin ligase 4)
